Organism: Homo sapiens
Source: CM4AI KOLF21J CRISPRi Gene Perturbation Atlas, Harmonizome

Up-regulated genes (240):
ABCC3, ABCG2, ACVRL1, ADAM10, ADAM7, ADCY6, AGBL4, AJM1, AKNAD1, ANKRD55, ANKRD62, AP4E1, APOBEC1, ARHGAP39, ASB10, ASGR2, ATOH7, ATP6V1H, AXDND1, BCL7C, BCORL1, C12orf76, C14orf93, C17orf114, C19orf38,
C2CD4A, C3AR1, C4BPB, C9orf50, CAPS, CCER2, CCN5, CCNO, CCNP, CCR7, CD200R1L, CD68, CDC27, CDCA5, CEACAM5, CEBPA, CFAP100, CFAP45, CFAP54, CHL1, CHRNA1, CHRND, CIMIP7, CLCN1, CLCNKB,
CLDN2, CLDN9, CLEC4G, CNDP1, CNTFR, CNTN6, COL18A1, COX6A2, CPEB1, CPNE6, CRIP2, CTAGE4, CTSF, CTSS, CUL7, CXCR5, CYP4B1, DAO, DGKH, DNAJC12, DPRX, DUSP9, DYNAP, EGR2, EME2,
ENO2, ESPNL, FAM177B, FMO3, FZD1, GABRB2, GALK1, GALNT9, GARIN1A, GDF10, GDNF, GIP, GJA4, GJB3, GLIS2, GMCL2, GRIK2, GRIN2C, GUCY2D, H3-5, H3C13, H4C11, H4C14, HAS1, HMOX2,
HSD11B1, HYPK, IL2RA, IL2RG, INKA1, IRGM, JUNB, KCNH4, KCNN4, KIRREL2, KRT3, LANCL3, LCMT1, LIPE, LMO2, LOC122526780, LPAR3, LRGUK, LRRC3, LRRC56, MAB21L4, MAP2K1, MAP3K6, MATCAP2, MBD5,
MEIG1, MRPL19, MTHFR, MTTP, MYH13, MYL10, MYL3, MYOZ2, NFAM1, NIBAN3, NOL3, NPAS4, NPIPA6, NRG2, OAZ3, OCA2, OR52E4, OR52H1, OR56B1, OR9Q1, OXT, PCP2, PDZRN4, PGBD4, PGP,
PIK3C2G, PLEKHG7, PLSCR2, PNOC, PPEF1, PPM1M, PRB3, PRR35, PRRT1, PSIP1, PSMG2, PUS7, PVRIG, RABGAP1, RAPSN, RASSF10, RCC1, REELD1, RELN, RGN, RNF17, RPL3L, RSPH14, RSPH4A, RTL9,
S100B, SAG, SCNN1D, SCRT2, SDS, SEMA4F, SERPINB3, SFRP5, SHOX, SIX3, SLA2, SLC10A4, SLC16A6, SLC26A8, SLC2A2, SLC30A4, SLC35G5, SLC36A1, SLC37A2, SLC5A4, SLC6A5, SLCO1A2, SLFN11, SMC5, SMG7,
SOX18, SPACDR, SPATA31H1, SPDYC, SPINK2, SPNS2, SQLE, STMND1, STOML3, STYXL2, SUDS3, SYTL5, TACSTD2, TAS2R19, TAS2R31, TCEAL7, TICAM1, TJP3, TMEM140, TMEM156, TMEM229A, TMPRSS11A, TMPRSS3, TMPRSS4, TMTC1,
TNFRSF13B, TNFSF10, TPPP, TRIM58, TRPA1, TSSK1B, TTC22, UBA3, UNC5CL, VPS39, VTN, WHR1, WNT3A, YJU2, ZIC4

Silenced gene: UVSSA
